CA-37-NI01_0.01uM
Homo sapiens, Harmonizome dataset NIBR DRUG-seq U2OS MoA Box Gene Expression Profiles

Dose=0.01uM, 6-cyclopropyl-N-[(4,6-dimethyl-2-oxo-1H-pyridin-3-yl)methyl]-1-propan-2-ylpyrazolo[3,4-b]pyridine-4-carboxamide, PRC2/EZH2;EZH2 targeting EZH2 (Novartis, 9269197)

Link: https://pubchem.ncbi.nlm.nih.gov/compound/9269197
Set type: drug perturbation
Association: gene-drug perturbation associations by differential expression of gene following drug perturbation
Measurement: gene expression by RNA-seq

Increased expression (4):
- RPL31 (ribosomal protein L31)
- RPL11 (ribosomal protein L11)
- JPT1 (Jupiter microtubule associated homolog 1)
- ENAM (enamelin)
